# S1PR1

Organism: Homo sapiens
Source: Harmonizome dataset CM4AI KOLF21J CRISPRi Gene Perturbation Atlas
Set type: gene perturbation
Association: gene-gene perturbation associations by differential expression of gene A following perturbation of gene B
Measurement: gene expression by RNA-seq

sphingosine-1-phosphate receptor 1. The protein encoded by this gene is structurally similar to G protein-coupled receptors and is highly expressed in endothelial cells. It binds the ligand sphingosine-1-phosphate with high affinity and high specificity, and suggested to be involved in the processes that regulate the differentiation of endothelial cells. Activation of this receptor induces cell-cell adhesion. [provided by RefSeq, Jul 2008] (NCBI Entrez Gene Database, 1901)

Increased expression (209):
STMND1 PKD2L1 ADAMTS18 IRF5 MEIKIN LRRC19 EBF2 LRTM3 CD79A KCNK13 ARSH SDR42E2 NCMAP EVPL SLA FGF7 TBC1D26 LOC122526780 NR4A2 GPAT3 GJA10 ADAD1 SLC23A3 SSTR3 GIMAP4
SIGLEC1 GFAP C6orf58 PAX4 CCL1 HBA1 KCNJ2 DSG3 C11orf86 FAM221B ZNF804A LVRN ITIH2 RNF39 C2orf78 ATP1A4 BMP5 PRDM12 BHMT2 MMP20 S100A1 OC90 AVP OCSTAMP SMIM5
RGPD4 IL5RA PKD1L1 C1QL2 PLB1 ARMC12 ABCB11 LRRN4CL TUBA4B KL ABCA9 MAGIX ACSL5 OPRM1 SINHCAF ALPG CCDC198 AJM1 H3C13 HSFX3 MYH15 PPIL6 HORMAD2 GLUD2 SCN2B
ADGRE3 PI16 SLC6A7 CD5 HMGCLL1 OR2A7 CAPN14 PRB4 GGT5 MAGEB1 ERVFRD-1 VSX2 CD48 SCRT2 FAM153A MFSD6L LRRC74A GCM1 POU2AF1 P2RY13 BTG4 TGM4 TEKT1 PADI1 P2RX2
PADI6 ZFP92 MLC1 HOXD1 PRSS50 ALAS2 TMIGD3 GFI1B GRIN1 KCNS1 OAZ3 FAM25A PIK3C2G FGF17 VCAM1 SPEF1 MESP1 TF R3HDML CD28 LYPD2 HMGB4 PITX2 PLA2G2C LAMB3
PDSS1 MIXL1 EMCN PLA2G10 CLCF1 CD38 ICAM5 PSG3 KIF17 NR5A1 CCL19 NRGN ANKRD30B ZC3H12D IFITM10 DBH CPXM1 KIF18B INSYN2A IRF2 RAG2 RHCE BOLL ALYREF FNIP2
HMGXB3 CLVS2 TMX1 ZNF749 MAP2K6 IFT122 SMAD7 MAGOH JAM2 TLE4 MAST1 BICD1 IFIH1 ADGRL2 SLC25A38 NDUFS7 PRC1 ATP5F1E MED10 PPIG RPL26 LEPROTL1 PATL2 MINAR2 ANKRD33
DLX4 TANGO2 SP3 DKC1 VPS35 SLC52A2 PKD1L2 ZNF711 ERCC6L STAM C3orf70 PHF23 ANKRD16 MERTK SLBP COA4 PER3 NDUFA10 EFR3A SIRT4 CCT7 SLC31A1 NUTF2 BNIP3 TRHDE
MAP3K4 TBCB KLF16 EYA2 COX7A2 GRIA3 ARF1 HMMR TMBIM4

Decreased expression (117):
RHBG, MCF2, PRSS27, TAC1, OR6A2, TSPAN16, XXYLT1, MOB3A, ZBTB12, SIGMAR1, TMEM196, TMC8, FAM9B, ZNF804B, PANO1, ALKAL1, TRAM1L1, NUTM2G, PNMA8C, NUDT18, BDKRB2, AADACL3, CRLF2, PDE6A, PDE6C,
ZEB2, DUSP8, SERPINE3, SPATS1, OSGIN1, SGPP2, NPIPA6, MAPK11, DSP, PRSS53, TEX29, APBB1IP, CSPG5, PUM3, PITPNC1, WASHC1, NPIPA2, IPO13, MVK, HLA-DOA, XPNPEP1, TMEM238, ZNF264, MAPK7, ADAM32,
SV2B, C1QTNF2, DDX21, GRK5, TMEM255B, MYO9A, KANK1, PAXIP1, FHIT, PTGFRN, ASF1B, PHRF1, S100A2, STRIP1, TAFA1, HIGD1B, CCDC175, NPC1, PCBP3, WDR35, SCT, GSG1, PNPLA7, GPR68, HSF5,
CSTPP1, OSMR, CERK, PLCB4, PNMA3, LCA5L, NR2C2AP, PRMT3, PCDHA1, MATN1, TMEM198, INTS10, COG7, PCNX3, ORC2, ZSCAN5A, CTBP2, QPRT, CHMP1A, CHCHD6, DTD1, PPP4R2, MYBBP1A, PRCC, TMEM60,
PLEKHH2, CHMP2A, RAB11FIP3, CTNND2, PCDH1, ZNF808, PIGB, ERBB3, SPEN, MRNIP, KCNQ3, SLC1A4, BEGAIN, FNDC5, ZZZ3, EIPR1, SPTLC2
